celecoxib-377
Homo sapiens, Harmonizome dataset CMAP Signatures of Differentially Expressed Genes for Small Molecules

Set type: small molecule perturbation
Association: gene-small molecule associations by differential expression of gene following small molecule perturbation
Measurement: gene expression by microarray

Increased expression (98):
- AFG2B (AAA ATPase AFG2B)
- AKAP13 (A-kinase anchoring protein 13)
- AKAP7 (A-kinase anchoring protein 7)
- ALOX15B (arachidonate 15-lipoxygenase type B)
- ARHGEF4 (Rho guanine nucleotide exchange factor 4)
- ARL4A (ARF like GTPase 4A)
- ASAP1 (ArfGAP with SH3 domain, ankyrin repeat and PH domain 1)
- ASB13 (ankyrin repeat and SOCS box containing 13)
- AVIL (advillin)
- BICRA (BRD4 interacting chromatin remodeling complex associated protein)
- BTN2A1 (butyrophilin subfamily 2 member A1)
- C4BPA (complement component 4 binding protein alpha)
- CA5BP1 (carbonic anhydrase 5B pseudogene 1)
- CACTIN (cactin, spliceosome C complex subunit)
- CADM1 (cell adhesion molecule 1)
- CAV3 (caveolin 3)
- CBX6 (chromobox 6)
- CCL2 (C-C motif chemokine ligand 2)
- CD82 (CD82 molecule)
- CHERP (calcium homeostasis endoplasmic reticulum protein)
- CNGB3 (cyclic nucleotide gated channel subunit beta 3)
- CORT (cortistatin)
- CTNS (cystinosin, lysosomal cystine transporter)
- CYLD (CYLD lysine 63 deubiquitinase)
- DCAF1 (DDB1 and CUL4 associated factor 1)
- DELE1 (DAP3 binding cell death enhancer 1)
- DIP2C (DIP2 acetate--CoA ligase C (putative))
- DNAJC3 (DnaJ heat shock protein family (Hsp40) member C3)
- DUS2 (dihydrouridine synthase 2)
- DXO (decapping exoribonuclease)
- ELAC2 (elaC ribonuclease Z 2)
- F12 (coagulation factor XII)
- FKBP8 (FKBP prolyl isomerase 8)
- FOSL1 (FOS like 1, AP-1 transcription factor subunit)
- GABRR2 (gamma-aminobutyric acid type A receptor subunit rho2)
- GPATCH4 (G-patch domain containing 4 (gene/pseudogene))
- GRK6 (G protein-coupled receptor kinase 6)
- GSTCD (glutathione S-transferase C-terminal domain containing)
- GUSBP3 (GUSB pseudogene 3)
- HEATR3 (HEAT repeat containing 3)
- HEATR6 (HEAT repeat containing 6)
- HNRNPA1 (heterogeneous nuclear ribonucleoprotein A1)
- ILRUN (inflammation and lipid regulator with UBA-like and NBR1-like domains)
- INTS15 (integrator complex subunit 15)
- IRGQ (immunity related GTPase Q)
- ITIH4 (inter-alpha-trypsin inhibitor heavy chain 4)
- KDELR3 (KDEL endoplasmic reticulum protein retention receptor 3)
- KLHL3 (kelch like family member 3)
- LDOC1 (LDOC1 regulator of NFKB signaling)
- LOC729164
- MPP2 (MAGUK p55 scaffold protein 2)
- MRPL41 (mitochondrial ribosomal protein L41)
- MT1HL1 (metallothionein 1H like 1)
- NDRG3 (NDRG family member 3)
- NFX1 (nuclear transcription factor, X-box binding 1)
- NIPAL2 (NIPA like domain containing 2)
- NSFL1C (NSFL1 cofactor)
- NXPH3 (neurexophilin 3)
- OLIG2 (oligodendrocyte transcription factor 2)
- PAFAH1B3 (platelet activating factor acetylhydrolase 1b catalytic subunit 3)
- PDZD7 (PDZ domain containing 7)
- PLPPR2 (phospholipid phosphatase related 2)
- POLG (DNA polymerase gamma, catalytic subunit)
- PPP4C (protein phosphatase 4 catalytic subunit)
- PRB1 (proline rich protein BstNI subfamily 1)
- PTP4A1 (protein tyrosine phosphatase 4A1)
- PYGO1 (pygopus family PHD finger 1)
- R3HCC1 (R3H domain and coiled-coil containing 1)
- RBMS2 (RNA binding motif single stranded interacting protein 2)
- RPL37A (ribosomal protein L37a)
- RPL39L (ribosomal protein L39 like)
- SELPLG (selectin P ligand)
- SEPHS1 (selenophosphate synthetase 1)
- SGK2 (serum/glucocorticoid regulated kinase 2)
- SH3BP2 (SH3 domain binding protein 2)
- SKAP2 (src kinase associated phosphoprotein 2)
- SKIC3 (SKI3 subunit of superkiller complex)
- SLC1A3 (solute carrier family 1 member 3)
- SLC67A1-AS (SLC67A1 antisense RNA)
- SLC7A11 (solute carrier family 7 member 11)
- SMG7 (SMG7 nonsense mediated mRNA decay factor)
- SMUG1 (single-strand-selective monofunctional uracil-DNA glycosylase 1)
- SNTG1 (syntrophin gamma 1)
- STAT3 (signal transducer and activator of transcription 3)
- TBX2 (T-box transcription factor 2)
- TEX261 (testis expressed 261)
- TFAP4 (transcription factor AP-4)
- TIPIN (TIMELESS interacting protein)
- TMEM161A (transmembrane protein 161A)
- TMEM80 (transmembrane protein 80)
- TMEM97 (transmembrane protein 97)
- TRD (T cell receptor delta locus)
- TSR3 (TSR3 ribosome maturation factor)
- TUBA4B (tubulin alpha 4b)
- USF2 (upstream transcription factor 2, c-fos interacting)
- UTP11 (UTP11 small subunit processome component)
- VAC14 (VAC14 component of PIKFYVE complex)
- VPS13D (vacuolar protein sorting 13 homolog D)

Decreased expression (97):
ZBTB16 INTS14 ZNF219 SELP UQCR10 APOD GRHL2 PLCD1 SLC8B1 UBQLN4 ANKRD55 TPST1 RAMP3 TRAF6 VIPR1 ETNK2 HS3ST2 ABL2 DCTN4 DUSP13B JOSD1 ACP6 CCZ1 PHF11 PRDM5
MINPP1 PKD2 CRYBB2P1 THG1L SPDL1 BRAF SLC24A2 SULT1B1 JUP KRT37 LDAF1 TAS2R1 PCSK1N GPA33 GSTA4 SPRR1B SERPINA4 STRA6 PRKCE SPA17 PKIG ERCC4 BHMT ARRB2 RABL3
GML ACVRL1 ZBTB48 CLCF1 HERC3 ASAP1-IT1 SARS2 SLC6A4 ENTREP1 FCHSD2 HTRA1 CCR4 MAPK10 MAPK3 SLC22A5 PIGR CLEC1A MNAT1 GRPR ZNF770 HAND1 THRB PIMREG MARF1 OAS3
KRCC1 ADAP2 AOAH CCDC71 LEMD3 LHX3 PRKRIP1 SPP2 SPRY1 CEP170B NEO1 CNR2 LMAN2L GIPC1 MCTP2 TGFB3 CRYAB ECM1 THNSL2 LIMS2 MKS1 FBXO46
